SC-560-6865
Homo sapiens, Harmonizome dataset CMAP Signatures of Differentially Expressed Genes for Small Molecules

Set type: small molecule perturbation
Association: gene-small molecule associations by differential expression of gene following small molecule perturbation
Measurement: gene expression by microarray

Increased expression (98):
SOX15, NDNF, AP4S1, CUL4B, SVEP1, REEP2, TFDP1, HCFC1R1, WNT7A, CLBA1, EXT1, MCM4, SMARCA2, SBF1, EPN1, BTN2A3P, HERC3, NNT, ABCA2, NDP, HSPA4, PRKAA2, BEX4, H2AC14, PRKAR1B,
MYOZ3, TM2D1, GBX2, IL15RA, LRP6, ZNF174, DALRD3, CDC14A, BCL2L1, ATP10D, STIP1, GMEB2, VIPR2, WDR1, CDC40, MAPK7, GGA2, SPN, DAGLA, NFYC, GATA3, FAM174B, FHL1, CXCL3, MET,
YEATS4, ACTA2, TAOK2, CRYBG2, BCOR, PDPK1, ITPKC, CYP2B7P, TNFSF9, BDNF, TPM2, BICD1, AKR7A3, GPR37, GPATCH2L, DENND2A, TUSC3, SCN10A, COL21A1, RBFOX2, IGF1R, HDAC5, NR4A1, RBM34, MOB3B,
H3C8, PMS2P2, ZC3H7B, SPTLC1, NPR3, PRICKLE3, APOL6, FRS3, PLCB3, PTPN2, DVL2, TRIO, FSD1, PIERCE1, C1orf54, PTBP3, TDRD3, RNF146, BTG2, SH2B1, FOXE1, GNA13, PAPPA2

Decreased expression (95):
WDR4, ZNF747, CDK20, PPT2, TESPA1, CYP27A1, FOXC1, CFAP44, MRNIP, NFKBIL1, LMTK1, CTF1, KLK1, TASL, ACOT8, PAQR5, S100A3, DNAJC3, CLDN15, CGREF1, TAF13, TNFRSF13B, SLC5A1, ARID5A, APBB1,
C8B, BFSP1, HTR1E, IMPACT, DDX6, MILR1, MUTYH, MFHAS1, PTPRE, CLCN6, ADAMTS20, TBC1D8B, SECISBP2, ADAP2, FKBP1B, DIP2A, ELAPOR1, OSGIN1, HDAC7, CNPY4, CCDC88C, ATP4B, ZNF219, RWDD2A, EPHA4,
PARP3, CCL22, SELPLG, CSRNP3, PARP6, SCN1B, SPINK1, TMPRSS6, SLC67A1-AS, CCDC9, ERCC2, CD300C, IFIT3, RBFOX1, TINAGL1, MIP, HLA-DMA, SMPDL3B, GUCA1B, TIMP4, IL17RA, ELP3, ZFP69B, TRAPPC14, ZNF671,
ERN2, OSMR, METTL25B, CNTFR, SLC5A2, C3, HSD17B8, BCAS3, TBX19, EGFL7, MEOX1, ARSA, SPTBN2, FAM186A, NME5, TRPV6, SH3BGR, AVPR1B, PHOX2B, PRR15L
